MGS102 Murine quad dysf v ctl PMID 15811552
Mus musculus, Enrichr library SysMyo Muscle Gene Sets

Study: PMID:15811552
Set type: genes differentially expressed in disease samples or models against controls
Resource: http://sys-myo.rhcloud.com/

Down-regulated or lower (77):
- 2310039H08RIKECSIT
- Acadm (acyl-Coenzyme A dehydrogenase, medium chain)
- Antxr1 (anthrax toxin receptor 1)
- Ap4s1 (adaptor-related protein complex AP-4, sigma 1)
- As3mt (arsenite methyltransferase)
- Asb2 (ankyrin repeat and SOCS box-containing 2)
- Bmal1 (basic helix-loop-helix ARNT like 1)
- Ca3 (carbonic anhydrase 3)
- Ccdc124 (coiled-coil domain containing 124)
- Ccrl2 (C-C motif chemokine receptor-like 2)
- Cd55 (CD55 molecule, decay accelerating factor for complement)
- Cnbp (cellular nucleic acid binding protein)
- Cops5 (COP9 signalosome subunit 5)
- Deptor (DEP domain containing MTOR-interacting protein)
- Dpt (dermatopontin)
- Dusp26 (dual specificity phosphatase 26)
- Eef1e1 (eukaryotic translation elongation factor 1 epsilon 1)
- Eif2s2 (eukaryotic translation initiation factor 2 subunit 2 beta)
- Eloa (elongin A)
- Exoc7 (exocyst complex component 7)
- Fech (ferrochelatase)
- Gaa (glucosidase, alpha, acid)
- Gpcpd1 (glycerophosphocholine phosphodiesterase 1)
- Hrc (histidine rich calcium binding protein)
- Hsf1 (heat shock factor 1)
- Ift46 (intraflagellar transport 46)
- Isoc2b (isochorismatase domain containing 2b)
- Kcnj6 (potassium inwardly-rectifying channel, subfamily J, member 6)
- Klrb1b (killer cell lectin-like receptor subfamily B member 1B)
- Lancl1 (LanC (bacterial lantibiotic synthetase component C)-like 1)
- Lrp10 (low-density lipoprotein receptor-related protein 10)
- Ltbp4 (latent transforming growth factor beta binding protein 4)
- Magix (MAGI family member, X-linked)
- Misp3 (MISP family member 3)
- Mlf1 (myeloid leukemia factor 1)
- Myot (myotilin)
- Ndrg2 (N-myc downstream regulated gene 2)
- Nedd1 (neural precursor cell expressed, developmentally down-regulated gene 1)
- Neu2 (neuraminidase 2)
- Nmb (neuromedin B)
- Nnat (neuronatin)
- Nrep (neuronal regeneration related protein)
- Nudt19 (nudix hydrolase 19)
- Oat (ornithine aminotransferase)
- Pacsin2 (protein kinase C and casein kinase substrate in neurons 2)
- Pdcd7 (programmed cell death 7)
- Pink1 (PTEN induced putative kinase 1)
- Pitx3 (paired-like homeodomain transcription factor 3)
- Pla2g12a (phospholipase A2, group XIIA)
- Pla2g7 (phospholipase A2, group VII (platelet-activating factor acetylhydrolase, plasma))
- Plekhb2 (pleckstrin homology domain containing B2)
- Pnkp (polynucleotide kinase 3'- phosphatase)
- Pold2 (polymerase (DNA directed), delta 2, regulatory subunit)
- Ppp1r1a (protein phosphatase 1, regulatory inhibitor subunit 1A)
- Ptp4a2 (protein tyrosine phosphatase 4a2)
- Ptpn21 (protein tyrosine phosphatase, non-receptor type 21)
- Rab2a (RAB2A, member RAS oncogene family)
- Rab5if (RAB5 interacting factor)
- Rab6a (RAB6A, member RAS oncogene family)
- Ramp1 (receptor (calcitonin) activity modifying protein 1)
- Rfng (RFNG O-fucosylpeptide 3-beta-N-acetylglucosaminyltransferase)
- Rgs5 (regulator of G-protein signaling 5)
- Rnf13 (ring finger protein 13)
- Rpl3l (ribosomal protein L3-like)
- Sdhb (succinate dehydrogenase complex, subunit B, iron sulfur (Ip))
- Sil1 (SIL1 nucleotide exchange factor)
- Sorl1 (sortilin-related receptor, LDLR class A repeats-containing)
- Sub1 (SUB1 homolog, transcriptional regulator)
- Polk (polymerase (DNA directed), kappa)
- Tex261 (testis expressed gene 261)
- Tgtp1 (T cell specific GTPase 1)
- Tgtp2 (T cell specific GTPase 2)
- Timp4 (tissue inhibitor of metalloproteinase 4)
- Trnau1ap (tRNA selenocysteine 1 associated protein 1)
- Wnk2 (WNK lysine deficient protein kinase 2)
- Zmynd8 (zinc finger, MYND-type containing 8)
- Zp3r (zona pellucida 3 receptor)
